Organism: Homo sapiens
Source: Enrichr library LINCS L1000 Chem Pert
Set type: genes differentially expressed after treatment with a drug or compound
Resource: https://clue.io/

Up-regulated or higher (104):
- ABCA4 (ATP binding cassette subfamily A member 4)
- ADCK2 (aarF domain containing kinase 2)
- ADCYAP1 (adenylate cyclase activating polypeptide 1)
- ADH5 (alcohol dehydrogenase 5 (class III), chi polypeptide)
- AKAP13 (A-kinase anchoring protein 13)
- ANP32A (acidic nuclear phosphoprotein 32 family member A)
- AP2S1 (adaptor related protein complex 2 subunit sigma 1)
- ARHGAP33 (Rho GTPase activating protein 33)
- ARID1A (AT-rich interaction domain 1A)
- ASAP2 (ArfGAP with SH3 domain, ankyrin repeat and PH domain 2)
- ASRGL1 (asparaginase and isoaspartyl peptidase 1)
- ATP2B1 (ATPase plasma membrane Ca2+ transporting 1)
- BIRC2 (baculoviral IAP repeat containing 2)
- BRD3OS (BRD3 opposite strand)
- BTF3P11 (basic transcription factor 3 pseudogene 11)
- C2CD5 (C2 calcium dependent domain containing 5)
- C5 (complement C5)
- CA14 (carbonic anhydrase 14)
- CACNG5 (calcium voltage-gated channel auxiliary subunit gamma 5)
- CAPRIN1 (cell cycle associated protein 1)
- CBLL1 (Cbl proto-oncogene like 1)
- CCL25 (C-C motif chemokine ligand 25)
- CD44 (CD44 molecule (IN blood group))
- CDC14A (cell division cycle 14A)
- CDH3 (cadherin 3)
- CENPN (centromere protein N)
- CEP170 (centrosomal protein 170)
- CEP57 (centrosomal protein 57)
- CEP72 (centrosomal protein 72)
- CEP76 (centrosomal protein 76)
- CFH (complement factor H)
- CNTN1 (contactin 1)
- COL4A3 (collagen type IV alpha 3 chain)
- COPZ2 (coat protein complex I subunit zeta 2)
- CPD (carboxypeptidase D)
- DHTKD1 (dehydrogenase E1 and transketolase domain containing 1)
- DICER1 (dicer 1, ribonuclease III)
- DLEC1 (DLEC1 cilia and flagella associated protein)
- DPM2 (dolichyl-phosphate mannosyltransferase subunit 2, regulatory)
- DTL (denticleless E3 ubiquitin protein ligase adapter)
- EDA (ectodysplasin A)
- EN1 (engrailed homeobox 1)
- EPOR (erythropoietin receptor)
- ETV2 (ETS variant transcription factor 2)
- FBXL12 (F-box and leucine rich repeat protein 12)
- FPGS (folylpolyglutamate synthase)
- FRS2 (fibroblast growth factor receptor substrate 2)
- GABBR2 (gamma-aminobutyric acid type B receptor subunit 2)
- GFAP (glial fibrillary acidic protein)
- GTF2H3 (general transcription factor IIH subunit 3)
- HACD3 (3-hydroxyacyl-CoA dehydratase 3)
- HEMK1 (HemK methyltransferase 1, mitochondrial release factors N(5)-glutamine)
- HEXIM1 (HEXIM P-TEFb complex subunit 1)
- HIGD1B (HIG1 hypoxia inducible domain family member 1B)
- HIGD2A (HIG1 hypoxia inducible domain family member 2A)
- HMBS (hydroxymethylbilane synthase)
- HNF4G (hepatocyte nuclear factor 4 gamma)
- HOMER2 (homer scaffold protein 2)
- HSPA1L (heat shock protein family A (Hsp70) member 1 like)
- HSPH1 (heat shock protein family H (Hsp110) member 1)
- IFNGR1 (interferon gamma receptor 1)
- IGHM (immunoglobulin heavy constant mu)
- IKBKB (inhibitor of nuclear factor kappa B kinase subunit beta)
- IKBKE (inhibitor of nuclear factor kappa B kinase subunit epsilon)
- LSM14A (LSM14A mRNA processing body assembly factor)
- MAIP1 (matrix AAA peptidase interacting protein 1)
- MARS1 (methionyl-tRNA synthetase 1)
- MRM1 (mitochondrial rRNA methyltransferase 1)
- NEU2 (neuraminidase 2)
- NOS3 (nitric oxide synthase 3)
- NOTCH1 (notch receptor 1)
- NPEPL1 (aminopeptidase like 1)
- NPRL3 (NPR3 like, GATOR1 complex subunit)
- NR0B2 (nuclear receptor subfamily 0 group B member 2)
- NRG1 (neuregulin 1)
- OR2B2 (olfactory receptor family 2 subfamily B member 2)
- OSER1 (oxidative stress responsive serine rich 1)
- PAX4 (paired box 4)
- PCLAF (PCNA clamp associated factor)
- PLCE1 (phospholipase C epsilon 1)
- PLPBP (pyridoxal phosphate binding protein)
- PNLIPRP2 (pancreatic lipase related protein 2 (gene/pseudogene))
- PRDX3 (peroxiredoxin 3)
- PTGES (prostaglandin E synthase)
- PTK2B (protein tyrosine kinase 2 beta)
- REEP4 (receptor accessory protein 4)
- RPA1 (replication protein A1)
- RREB1 (ras responsive element binding protein 1)
- SLC5A6 (solute carrier family 5 member 6)
- SNCA (synuclein alpha)
- TBC1D1 (TBC1 domain family member 1)
- TLCD3A (TLC domain containing 3A)
- TRIM13 (tripartite motif containing 13)
- UBE2C (ubiquitin conjugating enzyme E2 C)
- UTP14A (UTP14A small subunit processome component)
- VWA7 (von Willebrand factor A domain containing 7)
- WASHC3 (WASH complex subunit 3)
- XK (X-linked Kx blood group antigen, Kell and VPS13A binding protein)
- ZNF821 (zinc finger protein 821)
- ZSCAN18 (zinc finger and SCAN domain containing 18)
- ZSCAN2 (zinc finger and SCAN domain containing 2)
- ZSCAN5A (zinc finger and SCAN domain containing 5A)
- ZSWIM1 (zinc finger SWIM-type containing 1)
- ZWILCH (zwilch kinetochore protein)

Down-regulated or lower (60):
ABCC3 ABCD2 ABCG1 ADCY2 ALDOA AMBN AOX1 ARHGAP25 ARID5B B3GALT1 B4GALT7 BEX4 BNC2 CACNA1I CCN2 CD86 CD8A CDC7 CDKN1C CLEC1B CLEC7A CREBBP DAXX DDR1 DOCK6
DPP6 DYNLL1 EED EIF5A EXOSC4 FGFR2 FKBP4 FLAD1 FMO2 GNPAT GRIN1 GTF2E2 HCN2 KIF14 LINC00652 LPGAT1 LRRC15 NUS1P3 PCM1 PIK3R4 POLD4 PPAT PPWD1 RECK RPN1
RXYLT1 SH3BP5 SMNDC1 STAT5B TAT TMCO1 TMEM109 TMEM97 TNFRSF4 XBP1

Set: CPC009 A549 6H-BRD-K40373196-10.0
